Gene list: 9-ING-41_H4
Species: Homo sapiens
Database: Harmonizome dataset Tahoe Therapeutics Tahoe 100M Perturbation Atlas
Description: 9-ING-41 perturbation in H4 cell line (Tahoe Therapeutics)
Set type: drug perturbation
Association: gene-drug perturbation associations by differential expression of gene following drug perturbation
Measurement: gene expression by RNA-seq

Increased expression (100):
- GAPDH (glyceraldehyde-3-phosphate dehydrogenase)
- KYNU (kynureninase)
- STC1 (stanniocalcin 1)
- SQSTM1 (sequestosome 1)
- ITGA2 (integrin subunit alpha 2)
- HSP90AB1 (heat shock protein 90 alpha family class B member 1)
- EEF2 (eukaryotic translation elongation factor 2)
- TPT1 (tumor protein, translationally-controlled 1)
- PLOD2 (procollagen-lysine,2-oxoglutarate 5-dioxygenase 2)
- UBC (ubiquitin C)
- HDAC9 (histone deacetylase 9)
- NALF1 (NALCN channel auxiliary factor 1)
- DGKI (diacylglycerol kinase iota)
- GLCCI1 (glucocorticoid induced 1)
- RPS27A (ribosomal protein S27a)
- RACK1 (receptor for activated C kinase 1)
- MAGI2 (membrane associated guanylate kinase, WW and PDZ domain containing 2)
- RPL37A (ribosomal protein L37a)
- NAP1L1 (nucleosome assembly protein 1 like 1)
- ITGB3BP (integrin subunit beta 3 binding protein)
- MT2A (metallothionein 2A)
- RPS8 (ribosomal protein S8)
- RPS12 (ribosomal protein S12)
- CEMIP (cell migration inducing hyaluronidase 1)
- FGF13 (fibroblast growth factor 13)
- RPL37 (ribosomal protein L37)
- FNIP1 (folliculin interacting protein 1)
- CTSB (cathepsin B)
- GBE1 (1,4-alpha-glucan branching enzyme 1)
- RPL23 (ribosomal protein L23)
- SLC14A1 (solute carrier family 14 member 1 (Kidd blood group))
- INTS6 (integrator complex subunit 6)
- FLRT2 (fibronectin leucine rich transmembrane protein 2)
- RPS6 (ribosomal protein S6)
- PPP1R15A (protein phosphatase 1 regulatory subunit 15A)
- RPL12 (ribosomal protein L12)
- ENO1 (enolase 1)
- HMGA2 (high mobility group AT-hook 2)
- NFE2L1 (NFE2 like bZIP transcription factor 1)
- RPS3 (ribosomal protein S3)
- HIP1 (huntingtin interacting protein 1)
- RPL5 (ribosomal protein L5)
- LIMS1 (LIM zinc finger domain containing 1)
- PHF3 (PHD finger protein 3)
- APLP2 (amyloid beta precursor like protein 2)
- UMAD1 (UBAP1-MVB12-associated (UMA) domain containing 1)
- PCLO (piccolo presynaptic cytomatrix protein)
- UBAP2 (ubiquitin associated protein 2)
- SLC2A3 (solute carrier family 2 member 3)
- RPL13A (ribosomal protein L13a)
- PDIA6 (protein disulfide isomerase family A member 6)
- ANTXR1 (ANTXR cell adhesion molecule 1)
- SLC39A11 (solute carrier family 39 member 11)
- OGA (O-GlcNAcase)
- IMMP2L (inner mitochondrial membrane peptidase subunit 2)
- PITPNC1 (phosphatidylinositol transfer protein cytoplasmic 1)
- RPS2 (ribosomal protein S2)
- CALN1 (calneuron 1)
- BBS9 (Bardet-Biedl syndrome 9)
- PLAGL1 (PLAG1 like zinc finger 1)
- ARB2A (ARB2 cotranscriptional regulator A)
- RIMS2 (regulating synaptic membrane exocytosis 2)
- MCTP1 (multiple C2 and transmembrane domain containing 1)
- SFTPA2 (surfactant protein A2)
- ZSWIM6 (zinc finger SWIM-type containing 6)
- AGPAT5 (1-acylglycerol-3-phosphate O-acyltransferase 5)
- PRKG1 (protein kinase cGMP-dependent 1)
- DNAJC5 (DnaJ heat shock protein family (Hsp40) member C5)
- SET (SET nuclear proto-oncogene)
- SCAPER (S-phase cyclin A associated protein in the ER)
- MAF (MAF bZIP transcription factor)
- RPL31 (ribosomal protein L31)
- RPS17 (ribosomal protein S17)
- EIF1 (eukaryotic translation initiation factor 1)
- RPL11 (ribosomal protein L11)
- STXBP1 (syntaxin binding protein 1)
- NPM1 (nucleophosmin 1)
- AHR (aryl hydrocarbon receptor)
- TIAM1 (TIAM Rac1 associated GEF 1)
- RPL4 (ribosomal protein L4)
- RPL26 (ribosomal protein L26)
- RND3 (Rho family GTPase 3)
- NSMCE2 (NSE2 SUMO ligase component of SMC5/6 complex)
- AEBP2 (AE binding protein 2)
- RPS13 (ribosomal protein S13)
- KTN1 (kinectin 1)
- RPS23 (ribosomal protein S23)
- RPS16 (ribosomal protein S16)
- CFAP96 (cilia and flagella associated protein 96)
- SUMF1 (sulfatase modifying factor 1)
- DOCK7 (dedicator of cytokinesis 7)
- PDIA4 (protein disulfide isomerase family A member 4)
- RPL7 (ribosomal protein L7)
- ITGA1 (integrin subunit alpha 1)
- N4BP2L2 (NEDD4 binding protein 2 like 2)
- BMPR2 (bone morphogenetic protein receptor type 2)
- CCNI (cyclin I)
- ANK2 (ankyrin 2)
- RPLP0 (ribosomal protein lateral stalk subunit P0)
- ZBTB1 (zinc finger and BTB domain containing 1)

Decreased expression (100):
- COL6A3 (collagen type VI alpha 3 chain)
- TMSB10 (thymosin beta 10)
- CXCL8 (C-X-C motif chemokine ligand 8)
- FN1 (fibronectin 1)
- HSP90B1 (heat shock protein 90 beta family member 1)
- MAP1B (microtubule associated protein 1B)
- GRB10 (growth factor receptor bound protein 10)
- EGFR (epidermal growth factor receptor)
- DST (dystonin)
- TRIO (trio Rho guanine nucleotide exchange factor)
- SBF2 (SET binding factor 2)
- RTN4 (reticulon 4)
- GARS1 (glycyl-tRNA synthetase 1)
- TPM4 (tropomyosin 4)
- ZC3HAV1 (zinc finger CCCH-type containing, antiviral 1)
- EXT1 (exostosin glycosyltransferase 1)
- KCNMA1 (potassium calcium-activated channel subfamily M alpha 1)
- OSMR (oncostatin M receptor)
- SEMA3A (semaphorin 3A)
- ASPH (aspartate beta-hydroxylase)
- MAP4K4 (mitogen-activated protein kinase kinase kinase kinase 4)
- TNNC1 (troponin C1, slow skeletal and cardiac type)
- COL5A1 (collagen type V alpha 1 chain)
- NDRG1 (N-myc downstream regulated 1)
- FNDC3B (fibronectin type III domain containing 3B)
- NAV3 (neuron navigator 3)
- ACTN4 (actinin alpha 4)
- LOX (lysyl oxidase)
- SLC7A11 (solute carrier family 7 member 11)
- TNS3 (tensin 3)
- MSN (moesin)
- CADM1 (cell adhesion molecule 1)
- ANKRD11 (ankyrin repeat domain 11)
- SPAG9 (sperm associated antigen 9)
- CALD1 (caldesmon 1)
- NAMPT (nicotinamide phosphoribosyltransferase)
- SMURF2 (SMAD specific E3 ubiquitin protein ligase 2)
- SMAD3 (SMAD family member 3)
- PGK1 (phosphoglycerate kinase 1)
- SEMA5A (semaphorin 5A)
- EGR1 (early growth response 1)
- GLIS3 (GLIS family zinc finger 3)
- BIRC6 (baculoviral IAP repeat containing 6)
- VEGFA (vascular endothelial growth factor A)
- CENPF (centromere protein F)
- ATP13A3 (ATPase 13A3)
- TEAD1 (TEA domain transcription factor 1)
- FAM20C (FAM20C golgi associated secretory pathway kinase)
- KCNQ5 (potassium voltage-gated channel subfamily Q member 5)
- ZFAND3 (zinc finger AN1-type containing 3)
- RPS6KC1 (ribosomal protein S6 kinase C1)
- MAP4 (microtubule associated protein 4)
- LMAN1 (lectin, mannose binding 1)
- HIPK2 (homeodomain interacting protein kinase 2)
- LDHA (lactate dehydrogenase A)
- PKM (pyruvate kinase M1/2)
- SPRED2 (sprouty related EVH1 domain containing 2)
- ANKRD17 (ankyrin repeat domain 17)
- TXNRD1 (thioredoxin reductase 1)
- MON2 (MON2 regulator of endosome-to-Golgi trafficking)
- RRBP1 (ribosome binding protein 1)
- KLF7 (KLF transcription factor 7)
- TAX1BP1 (Tax1 binding protein 1)
- NAV1 (neuron navigator 1)
- COPB1 (coat protein complex I subunit beta 1)
- IQCJ-SCHIP1 (IQCJ-SCHIP1 readthrough)
- LOXL2 (lysyl oxidase like 2)
- KMT2C (lysine methyltransferase 2C)
- SEC24D (SEC24 homolog D, COPII component)
- GNB1 (G protein subunit beta 1)
- PSMD14 (proteasome 26S subunit, non-ATPase 14)
- HNRNPA2B1 (heterogeneous nuclear ribonucleoprotein A2/B1)
- POTEF (POTE ankyrin domain family member F)
- DGKD (diacylglycerol kinase delta)
- ANXA2 (annexin A2)
- SON (SON DNA and RNA binding protein)
- RNF216 (ring finger protein 216)
- TOP2A (DNA topoisomerase II alpha)
- CNOT2 (CCR4-NOT transcription complex subunit 2)
- MGAT5 (alpha-1,6-mannosylglycoprotein 6-beta-N-acetylglucosaminyltransferase)
- SMC5 (structural maintenance of chromosomes 5)
- COG5 (component of oligomeric golgi complex 5)
- ANTXR2 (ANTXR cell adhesion molecule 2)
- LRRFIP1 (LRR binding FLII interacting protein 1)
- GNAS (GNAS complex locus)
- MAP3K20 (mitogen-activated protein kinase kinase kinase 20)
- TPI1 (triosephosphate isomerase 1)
- CDC27 (cell division cycle 27)
- TFPI (tissue factor pathway inhibitor)
- ITGA3 (integrin subunit alpha 3)
- STK17A (serine/threonine kinase 17a)
- UBA6 (ubiquitin like modifier activating enzyme 6)
- SETD5 (SET domain containing 5)
- ANKIB1 (ankyrin repeat and IBR domain containing 1)
- SCFD2 (sec1 family domain containing 2)
- ANKRD28 (ankyrin repeat domain 28)
- PSME4 (proteasome activator subunit 4)
- SAMD4A (sterile alpha motif domain containing 4A)
- PTPRG (protein tyrosine phosphatase receptor type G)
- USP47 (ubiquitin specific peptidase 47)
